Organism: Homo sapiens
Source: DSigDB
Evidence: expression signature from Connectivity Map microarrays

Down in HL60 cells (4):
RPL27A, RPL37A, RPL38, RPS11

Compound: Prestwick-984
